BRD-K88573743_A443654_LNCAP_24_h_0.04_um
Homo sapiens, Harmonizome dataset LINCS L1000 CMAP Signatures of Differentially Expressed Genes for Small Molecules

Set type: small molecule perturbation
Association: gene-small molecule associations by differential expression of gene following small molecule perturbation
Measurement: gene expression by L1000 assay

Increased expression (40):
- IGF1R (insulin like growth factor 1 receptor)
- PRKCH (protein kinase C eta)
- GSPT2 (G1 to S phase transition 2)
- MMP9 (matrix metallopeptidase 9)
- CD9 (CD9 molecule)
- BASP1 (brain abundant membrane attached signal protein 1)
- PCMTD2 (protein-L-isoaspartate (D-aspartate) O-methyltransferase domain containing 2)
- NPC1 (NPC intracellular cholesterol transporter 1)
- PNMA2 (PNMA family member 2)
- SRSF7 (serine and arginine rich splicing factor 7)
- RGS5 (regulator of G protein signaling 5)
- NEFL (neurofilament light chain)
- COL8A2 (collagen type VIII alpha 2 chain)
- GUCY1A1 (guanylate cyclase 1 soluble subunit alpha 1)
- MERTK (MER proto-oncogene, tyrosine kinase)
- RSRP1 (arginine and serine rich protein 1)
- TUSC3 (tumor suppressor candidate 3)
- SESN1 (sestrin 1)
- SLC35E2B (solute carrier family 35 member E2B)
- MTCL1 (microtubule crosslinking factor 1)
- GDPD5 (glycerophosphodiester phosphodiesterase domain containing 5)
- RFX5 (regulatory factor X5)
- GRN (granulin precursor)
- PLPP3 (phospholipid phosphatase 3)
- WDR45 (WD repeat domain 45)
- GATA2 (GATA binding protein 2)
- RPL31 (ribosomal protein L31)
- IRS2 (insulin receptor substrate 2)
- AGL (amylo-alpha-1,6-glucosidase and 4-alpha-glucanotransferase)
- PLAT (plasminogen activator, tissue type)
- ZMIZ1 (zinc finger MIZ-type containing 1)
- SPATA20 (spermatogenesis associated 20)
- MT1M (metallothionein 1M)
- TMT1A (thiol methyltransferase 1A)
- 1060P11.3
- SORL1 (sortilin related receptor 1)
- ITGBL1 (integrin subunit beta like 1)
- IGFBP3 (insulin like growth factor binding protein 3)
- NAV2 (neuron navigator 2)
- P4HTM (prolyl 4-hydroxylase, transmembrane)

Decreased expression (48):
JCHAIN, LAPTM4B, RRM2, ENO1, FN1, WDR1, MAPK9, GINS2, ELAVL1, EIF4EBP1, RTN4, CEBPG, JPT1, PSAT1, SERPINE2, REEP5, BCL2, GALE, MYBL2, TMEM47, ADGRG6, CLIC4, PERP, RFC2, IGFBP5,
PECR, PLK1, THBS1, CSNK2A1, APOB, TPD52L1, NQO1, IGKV1-5, MOCOS, ATF5, TNFSF10, CHAC1, ETV1, SNX10, CXCL12, KDELR2, RPL38, IGLV2-23, CFD, PROM1, PDXK, DEFB1, HEBP2
